Organism: Mus musculus
Source: Enrichr library TF Perturbations Followed by Expression
Set type: genes differentially expressed after knockdown, knockout, mutation or overexpression of the named gene
Resource: http://www.ncbi.nlm.nih.gov/geo/

Up-regulated or higher (258):
Abcc1, Ackr2, Aco1, Adgre5, Adss1, Agpat4, Ahcyl2, Aim2, Akip1, Apba1, Apobec1, Arhgap42, Arid5b, Armcx3, Atox1, Atp2a3, Atxn1, B3galt5, Bag3, Bambi, Bche, Bex3, Bmf, Btbd2, Card11,
Cbr1, Ccr7, Cd19, Cd72, Cd74, Cdk6, Cdkn1a, Cdkn2a, Cep170b, Cep70, Champ1, Chd3, Chpt1, Chst11, Ckap4, Clcf1, Clgn, Cmtm8, Coro2a, Cpeb2, Cpne2, Cpne3, Ctse, Cul7, Cyb5a,
Cyfip2, Dcxr, Ddx3y, Decr1, Dhrs3, Dnajc6, Dock7, Dock8, Dtx4, E2f6, Egln3, Eif5a2, Emb, Emid1, Eng, Enpep, Epha2, Ext1, Fads2, Fads3, Fcgr4, Fgd2, Fgl2, Fhl1, Fndc3a,
Foxf2, Frmd4b, Fstl1, Fuom, Fxyd5, Gapt, Gcm2, Gcnt1, Rgs16, GIMAP3P, Gldc, Glmp, Gnai1, Gng12, Golm1, Gpat2, Gpr132, Gramd2b, Grb7, Gsn, Gtf2ird1, GVINP1, H19, Haao, Hexa,
Hk1, Hmga1, Hmox1, Dap, Icosl, Ifitm1, Ifitm3, Ifna16, Igf2r, Igfbp4, Igsf5, Il2ra, Ipo4, Itga6, Itga9, Itpk1, Jun, Kctd15, Kdm5d, Ksr1, Laptm5, Lck, Lcp2, Ldaf1, Ldlrad4,
Lgr4, Lhfpl2, Lifr, Limk1, Lmo7, Lpxn, Map2, Mc1r, Mdfi, Mfsd2a, Mgst1, Micall2, Mir675, Mmp14, Mtmr10, Myl4, Naga, Nedd4l, Neto2, Npepl1, Nqo1, NR1I4, Nsun3, Ogfrl1, Ophn1,
Otub2, Padi2, Palm, Pde5a, Pdlim1, Pepd, Per2, Phka1, Phlda3, Pipox, Pja1, Plekha8, Plekhb2, Plod2, Plscr1, Plscr4, Plxna2, Plxnd1, Poglut1, Pomgnt2, Ppp2r3a, Prdm5, Prkcg, Psrc1, Ptgir,
Ptk2b, Ptpn21, Ptpn22, Pttg1, Rab32, Rab39b, Radil, Rai14, Rasgrp1, Rbms3, Retreg1, Rgs1, Rgs10, Rhobtb3, Rimkla, Rassf4, Ripk3, Rmdn1, Rnf130, Rpgr, Rplp2, Rprm, Rps6kc1, Rtn4rl2, S100a1,
Sbk1, Cd36, Sdc1, Sema3a, Sema5b, Sema7a, Spp1, Slc14a1, Slc15a2, Slc17a8, Slc18b1, Slc22a15, Slc25a53, Slc27a1, Slc29a3, Slc35f2, Slc39a11, Slc47a2, Slc49a4, Smim24, Sp100, Spib, Sptbn1, Ssc5d, St3gal4,
St3gal5, Stard10, Syde1, Tbc1d9b, Tbrg1, Tceal9, Tdrkh, Tes, Thbd, Tmbim4, Tmc7, Tmem108, Tmem41a, Tmem63a, Tnfrsf10b, Tph1, Tsc22d1, Tspan12, Tspan4, Ttc39c, Tuba8, Tubb3, Tubb6, Ubqln2, Unc13d,
Uty, Vat1l, Vkorc1, Vrtn, Xylb, Zc3h12d, Zfhx3, Zhx2

Down-regulated or lower (209):
Apbb2 Lrrc8d Capsl Scrn2 Lyplal1 Cth Marcks Tuba1a Zfyve9 Tlr6 Mir9-2 Ctnnd1 Gdpd1 Filip1 Sema4b Bbs7 Uchl1 Tspan8 Cd244a Crim1 Rag2 Ccnd1 Hacd1 Trim32 Slamf9
Ccr5 Zmpste24 Gja1 Capn1 Usp51 Gabra3 Snord15a Selenop Ubtd2 Pygm Igsf9 Tle5 Epha5 Colec12 Atp2b4 Lhx2 GMCL2 Trim25 Trappc2 Olig3 Dleu2 Pctp N4bp2 Pcgf6 Mcts1
Tpcn1 Hgfac Pcdh11x Ncs1 Rps6ka6 Gpt2 Gpr34 Prickle3 Lhfpl1 Depdc7 Tasor Tlr7 Gulp1 Osr2 Rtn1 Zfpm2 Nt5e Scel Kif3a Hs3st2 Zfp318 Casd1 Txndc17 Ppargc1a Ociad1
Prkcq Arhgap5 Slc15a3 Lin28b Tspan3 Pla2g4a Pdcd4 Igf1 Tmlhe Stox2 Tnfrsf19 Fn1 S1pr1 Camk4 Satb2 Pdk3 St6galnac2 Mgat4a Samd9l Pla2g2f Snord68 Hlx Nsg2 Arl10 Pla2g7
Ift70b Cd84 Trim13 Myh10 Clybl P2rx7 Ryr2 Btla Xk Nmrk1 Cd38 Mir466 Tmem47 Rag1 Megf10 Rpl39l Tmem255a Ethe1 Cetn3 Bscl2 Zbtb10 Raet1e Sytl2 Dntt Rnf125
RPS4XP3 Dhx40 Lix1l Gpr65 Snord73b Slc25a13 Ifi30 Ckb Plscr2 Hoxb8 Slc6a9 Cpxcr1 Tcf7l1 Septin10 Cyp7b1 Eps8 Cnrip1 Mrc1 Ifngr1 Tbc1d19 Il27ra B3galt1 Cmpk1 Egr1 Tac4
Osbpl8 Snord22 Tmem98 Snx10 Gria2 Trib3 Maged1 Lpl Nt5c3b Usp11 Prkar2a P2ry13 Ldlrad3 Dst Spry4 Map7 Tmsb10 Csgalnact2 Galc Gimap4 Bdh1 Alkbh2 Slamf7 Gnpda2 Dgke
Ano10 Mvp Tspan15 Dyrk4 Rabgap1l Camk2b SULT1D1P Rbp2 Polr2k P2ry12 Elovl4 Garem1 Frmd6 H2bc18 Ccdc90b Lrpap1 Acy3 Cyyr1 Sema5a Atp13a3 Zcwpw1 Celsr1 Ccr2 Cdh17 MT2A
Slc75a1 Fzd6 Nt5c2 Hmgn3 Uaca Snora74a Gstm1 Insl6 Cd55

Gene list: JUN KO MOUSE GSE27028 CREEDSID GENE 1516
Study: GSE27028
